Gene set: CPC006 PL21 6H-amiodarone hydrochloride-10.0
Species: Homo sapiens
Database: Enrichr library LINCS L1000 Chem Pert
Set type: genes differentially expressed after treatment with a drug or compound
Resource: https://clue.io/

Up-regulated or higher (118):
ACAA2, ADAM17, ADCY9, AGO2, AGRN, ALDH9A1, ALDOA, ALOX5AP, ANKRA2, ANKRD12, APEH, APIP, AQP7, ARID1A, ASF1A, ATP5F1D, BCL7C, BMP7, BRD3OS, CALU, CASKIN2, CASP1, CCNC, CCND2, CD209,
CD81, CDC42EP4, CDHR1, CDK10, CEP104, CFHR4, CHML, CLCN3, CLEC1B, CLN3, CLU, COL4A3, COPS7B, COPZ1, CXCR5, CYP1A2, DAPK1, DCAF11, DDR2, DENR, DKK3, DLEC1, DTNA, DYRK2, DYSF,
ECEL1, ELF5, EP300, EPOR, EPS8L2, ERGIC3, ERLIN1, EXOSC4, FAM234B, FBXO9, FERMT2, FKBP1A, FPGS, GNS, GTF2H2B, H2BC4, HAVCR1, HDC, HSPG2, HUNK, HUS1, IFT81, ITGA2, ITGA8, JMJD7,
LLPH, LMF2, LOX, MAP3K3, MAPKBP1, MARS1, MIA2, MIS18A, MMP24, MTCL1, MVB12B, NCK1, NME5, NPAS1, NPEPL1, NPHS1, NPM1, NQO2, NR0B2, NTRK2, NUDT21, OR10J1, OSM, PDGFA, PKP3,
PLEKHH3, PSORS1C2, RAMP2, RASSF8, REEP4, RFX1, RPA1, RREB1, SGF29, SHTN1, SPAG4, SYK, SYNRG, TBC1D1, TCP11L1, WASHC3, WWC2, XPNPEP2

Down-regulated or lower (44):
- JADE2 (jade family PHD finger 2)
- APOD (apolipoprotein D)
- ABLIM1 (actin binding LIM protein 1)
- DNAJC9 (DnaJ heat shock protein family (Hsp40) member C9)
- BLZF1 (basic leucine zipper nuclear factor 1)
- BOP1 (BOP1 ribosomal biogenesis factor)
- ASGR2 (asialoglycoprotein receptor 2)
- ABCA5 (ATP binding cassette subfamily A member 5)
- ARL6IP4 (ARF like GTPase 6 interacting protein 4)
- ETS2 (ETS proto-oncogene 2, transcription factor)
- HSPD1 (heat shock protein family D (Hsp60) member 1)
- GNAT1 (G protein subunit alpha transducin 1)
- CBFA2T2 (CBFA2/RUNX1 partner transcriptional co-repressor 2)
- SYPL1 (synaptophysin like 1)
- GYG2 (glycogenin 2)
- ABCA6 (ATP binding cassette subfamily A member 6)
- PRELP (proline and arginine rich end leucine rich repeat protein)
- ATP11B (ATPase phospholipid transporting 11B (putative))
- ELAVL1 (ELAV like RNA binding protein 1)
- CSNK2A1 (casein kinase 2 alpha 1)
- CHTOP (chromatin target of PRMT1)
- OLFML2B (olfactomedin like 2B)
- DSG2 (desmoglein 2)
- COL19A1 (collagen type XIX alpha 1 chain)
- FGA (fibrinogen alpha chain)
- REX1BD (required for excision 1-B domain containing)
- FGFR2 (fibroblast growth factor receptor 2)
- RAB27A (RAB27A, member RAS oncogene family)
- CCT8 (chaperonin containing TCP1 subunit 8)
- BBS4 (Bardet-Biedl syndrome 4)
- BRCA2 (BRCA2 DNA repair associated)
- ADAMTS12 (ADAM metallopeptidase with thrombospondin type 1 motif 12)
- ASH1L (ASH1 like histone lysine methyltransferase)
- DOT1L (DOT1 like histone lysine methyltransferase)
- APOC4 (apolipoprotein C4)
- BZW1 (basic leucine zipper and W2 domains 1)
- CROCCP2 (CROCC pseudogene 2)
- DNAJC15 (DnaJ heat shock protein family (Hsp40) member C15)
- CNPY2 (canopy FGF signaling regulator 2)
- DOCK9 (dedicator of cytokinesis 9)
- CDK2 (cyclin dependent kinase 2)
- PLPP1 (phospholipid phosphatase 1)
- ACOT7 (acyl-CoA thioesterase 7)
- TBP (TATA-box binding protein)
